# TCF3 KO MOUSE GSE26788 CREEDSID GENE 1545 DOWN

Organism: Mus musculus (genes given as human orthologs)
Source: ChEA3 benchmark signatures
Content: genes that go down after a single transcription factor is knocked out, knocked down or overexpressed (GEO study)

Genes (347):
ACADM, ACOT7, ACTB, ADCK2, ADGRG1, AK2, ALDH1A1, ALDH1L1, ALDH2, ALDOA, AMPD2, ANGPTL6, ANKRD10, ANTKMT, ARF3, ARHGEF1, ARL3, ARL6IP4, ARPC1B, ARPC3, ARRB1, ASRGL1, ATP5F1D, ATP5PD, B2M,
BACE1, BOLA2, BRD4, BSG, CALR, CAPG, CAPNS1, CBFB, CCND1, CCND2, CD24, CD27, CD63, CD74, CDC37, CDC42, CDK10, CFL1, CIRBP, CLEC2D, CMC1, CMTM7, CNBP, COLQ, COPE,
CORO1A, COX4I1, COX7B, CRADD, CTSD, CTSW, CTSZ, CXXC1, DCTD, DCTN6, DGCR6, DNAJC7, E4F1, EDF1, EEF1B2, EEF2, EGLN2, EIF3F, EIF4A1, EIF4B, ELOF1, ELOVL1, ELP2, EMD, EML2,
EMP3, ERG, ERGIC3, F11R, F2R, FAM50A, FAU, FERMT3, FKBP8, FLOT1, FMNL1, FNTA, FUS, FYRD1, GABARAPL1, GBP4, GDI2, GLIPR1, GLRX5, GNAI2, GPSM3, GPX1, GRINA, GTF3A, GTF3C2,
GVINP1, H3C4, HAUS3, HCLS1, HDGF, HIGD2A, HINT1, HMOX2, HNRNPA1, HSD17B10, HSPA8, HYPK, ICAM4, IDH2, IDH3G, IFI27, IFITM1, IFITM2, IFITM3, IKBKE, IL17RA, IMPA2, INTS9, IPO13, IPO9,
IRAG2, KAZALD1, KEAP1, KLF9, KRR1, KRTCAP2, LAMTOR2, LAMTOR4, LAPTM5, LCP1, LDB1, LGALS9, LY6E, LYL1, LZTS2, MAGOH, MAN1B1, MAP4K4, MAST3, MCM5, MED7, MFNG, MIF, MKNK2, MLST8,
MORF4L1, MRPL12, MRPL54, MRPS35, MRTO4, MTFR2, MYL10, MYL12B, NDUFA13, NDUFA2, NDUFA3, NDUFA5, NDUFS2, NEAT1, NFE2, NLGN2, NLRC5, NME2, NMT1, NOP10, NPM1, NPM3, NR1I4, NSFL1C, NSMCE1,
NT5C, NUBP2, NUCLEOLIN, NUP62, NUPR1, ORAI3, PABPN1, PARK7, PCBD1, PDAP1, PDIA3, PDZK1IP1, PFDN1, PFDN2, PFDN5, PFDN6, PFKL, PFN1, PHB2, PIGQ, PIM1, PKM, PNN, PNP, POLD1,
POLR2H, POLR2J, POLR2L, POLR2M, PPDPF, PPIA, PPIL1, PPIL2, PPM1G, PPP2CA, PRDX2, PROCR, PRPF19, PRR13, PSENEN, PSMA6, PSMB1, PSMB10, PSMB4, PSMB8, PSMB9, PSME1, PTBP1, PTMA, PTPN18,
PTPN7, RAB38, RAB8A, RACK1, RALGDS, RAN, RBM10, RBP1, RCC2, RGL2, RGS1, RHOG, RNF213, RNF40, RPL10, RPL10A, RPL13, RPL13A, RPL15, RPL18, RPL19, RPL23A, RPL24, RPL28, RPL29,
RPL30, RPL32, RPL34, RPL36, RPL36AL, RPL37, RPL37A, RPL38, RPL39, RPL4, RPL5, RPL7, RPL8, RPLP0, RPLP1, RPLP2, RPS10, RPS11, RPS14, RPS15, RPS15A, RPS16, RPS17, RPS18, RPS2,
RPS28, RPS29, RPS3, RPS5, RPS6, RPS9, RPSA, RRN3, S100A13, S100A6, SBSN, SCARF1, SCP2, SELENON, SFXN3, SH2B1, SHISA5, SIL1, SLC16A2, SLC24A5, SLC25A27, SLC25A28, SMARCA4, SMPD1, SMYD2,
SPG21, SPR, SRGN, SRI, SRRM2, SRSF1, SS18, STK11, SUCLG2, SUMO2, SUN2, SWI5, TAL1, TAP2, TECR, TIE1, TLE2, TLE5, TLN1, TMEM11, TMEM176A, TMEM176B, TMEM256, TMEM259, TMEM40,
TNFAIP2, TPT1, TRIM44, TRMT112, TSC22D1, U2AF1, UBA52, UBA7, UBALD1, UBB, UBC, UBE2V1, UBTF, UQCRB, VAMP1, VAMP8, VAT1, VTI1B, WDR1, WDR83, ZBTB12, ZCCHC7
